# CPC017 A549 6H-digitoxin-10.0

Organism: Homo sapiens
Source: Enrichr library LINCS L1000 Chem Pert
Set type: genes differentially expressed after treatment with a drug or compound
Resource: https://clue.io/

Up-regulated or higher (131):
COL1A1, CCR9, HNRNPR, DSG2, XPNPEP1, CLDN7, EN1, HBB, JPT2, AVEN, EPS8, TAF4, NAXD, IER3IP1, GRM5, NCAPD2, AMDHD2, GTSE1, UBQLN2, CACNG4, TRIM13, PRCP, AAK1, CBFA2T2, AURKA,
NOS2, HNF4G, IL22RA1, ARID5B, HYMAI, DCAF11, CACNG5, TCF12, TBC1D1, SLC5A6, CARMIL1, HTR5A, LAP3, ANKRD10, BRCA2, CD6, CCDC6, FAM149B1, HNF1A, C1QB, EPS8L1, FMO2, PPIL2, CTRL, ATP5F1D,
MYOZ2, ATP2B1, HNRNPA3, XBP1, RNGTT, CYTH1, ATP1A1, ABCD3, HBS1L, IKBKB, PRDX1, HNRNPAB, ARRB2, COA1, CCKBR, ACO2, ASPA, ZNF148, PRDM16, APOO, RGL2, ASIC2, C11orf71, PPP1CA, NOS3,
CPLX2, EDEM3, GABRB3, BCLAF1, PTPN21, GULP1, STX1A, POLR1C, CHD8, CD44, GM2A, UTP14A, DHRS12, NPAS2, ECH1, DDX28, KCNQ2, AP2S1, ARHGAP28, COPZ2, CAPN10, PHKB, CCND2, ATP11A, ATP2B4,
SMYD3, ARHGAP33, CHML, ARHGAP35, BAP1, CDH15, IKBKE, CCDC59, DOCK6, C1QA, PAIP1, GPR107, NPR2, CEP72, ALDH3A1, PSMA2, NUSAP1, DNTTIP2, HOMER2, CA4, JUN, NABP1, KLF3-AS1, FRY, REG1CP,
ATP2B3, CEP76, AKR1B1, AQP1, STUM, HDAC6

Down-regulated or lower (60):
HTR3A, IL13RA1, HLTF, ADAR, BNC2, AGL, ZNF79, B4GALT7, DMAC2L, CCNB1, ETF1, CENPC, CREBBP, IGHM, ADGRE5, ZNHIT6, PPP2R5D, MRPL44, ARPC2, ACTL7A, FAM120A, BHLHE40, FAM135A, HFE, ZNF783,
CTRB2, DLK2, KNOP1, DPY19L2P2, PTK2B, HLA-DRA, EML3, DCTN1, COG7, ZNHIT2, CYP2E1, CPNE6, ASB4, DNPH1, AKAP13, PAK6, PRPF4, ANAPC13, ADAMTS2, DOCK6, ASPN, MELK, AOX1, CPOX, FOXO4,
EPHA3, HSPH1, LPGAT1, PPP1R17, TIMCC, CRYZ, FEV, ZNHIT3, LHX1, DHRS2
